# LJP009 MCF7 24H-XMD-1499-10

Organism: Homo sapiens
Source: Enrichr library LINCS L1000 Chem Pert
Set type: genes differentially expressed after treatment with a drug or compound
Resource: https://clue.io/

Up-regulated or higher (86):
- ATP2B1 (ATPase plasma membrane Ca2+ transporting 1)
- ISG20 (interferon stimulated exonuclease gene 20)
- SRPX (sushi repeat containing protein X-linked)
- GLRX (glutaredoxin)
- GULP1 (GULP PTB domain containing engulfment adaptor 1)
- CD52 (CD52 molecule)
- LDOC1 (LDOC1 regulator of NFKB signaling)
- HMGCS1 (3-hydroxy-3-methylglutaryl-CoA synthase 1)
- TGM2 (transglutaminase 2)
- PEG3 (paternally expressed 3)
- STC1 (stanniocalcin 1)
- SAT1 (spermidine/spermine N1-acetyltransferase 1)
- TFF1 (trefoil factor 1)
- NEU1 (neuraminidase 1)
- SPINK2 (serine peptidase inhibitor Kazal type 2)
- SLC67A1 (solute carrier family 67 member 1)
- GUSBP3 (GUSB pseudogene 3)
- ERBB2 (erb-b2 receptor tyrosine kinase 2)
- LAMP2 (lysosome associated membrane protein 2)
- SLC1A1 (solute carrier family 1 member 1)
- DEPP1 (DEPP autophagy regulator 1)
- PALLD (palladin, cytoskeletal associated protein)
- SOX9 (SRY-box transcription factor 9)
- LXN (latexin)
- TIMP1 (TIMP metallopeptidase inhibitor 1)
- KRT18 (keratin 18)
- APOD (apolipoprotein D)
- OLFM4 (olfactomedin 4)
- MVP (major vault protein)
- AQP3 (aquaporin 3 (Gill blood group))
- IL6ST (interleukin 6 cytokine family signal transducer)
- IRS1 (insulin receptor substrate 1)
- BEX3 (brain expressed X-linked 3)
- BASP1 (brain abundant membrane attached signal protein 1)
- SCGB1A1 (secretoglobin family 1A member 1)
- SQSTM1 (sequestosome 1)
- TXNIP (thioredoxin interacting protein)
- SESN1 (sestrin 1)
- MBOAT7 (membrane bound acylglycerophosphatidylinositol O-acyltransferase MBOAT7)
- PPIC (peptidylprolyl isomerase C)
- TM4SF1 (transmembrane 4 L six family member 1)
- SCD (stearoyl-CoA desaturase)
- GABRP (gamma-aminobutyric acid type A receptor subunit pi)
- PERP (p53 apoptosis effector related to PMP22)
- MYO6 (myosin VI)
- DHCR24 (24-dehydrocholesterol reductase)
- SFRP1 (secreted frizzled related protein 1)
- P4HTM (prolyl 4-hydroxylase, transmembrane)
- OSBPL10 (oxysterol binding protein like 10)
- TACSTD2 (tumor associated calcium signal transducer 2)
- WIPI1 (WD repeat domain, phosphoinositide interacting 1)
- LCN2 (lipocalin 2)
- GSTM3 (glutathione S-transferase mu 3)
- CST3 (cystatin C)
- TBC1D4 (TBC1 domain family member 4)
- MSMO1 (methylsterol monooxygenase 1)
- SRGN (serglycin)
- CD55 (CD55 molecule (Cromer blood group))
- CTSB (cathepsin B)
- VNN1 (vanin 1)
- SMAD3 (SMAD family member 3)
- ATP6V0E1 (ATPase H+ transporting V0 subunit e1)
- FADS1 (fatty acid desaturase 1)
- SLC12A2 (solute carrier family 12 member 2)
- RARRES1 (retinoic acid receptor responder 1)
- TRIM16 (tripartite motif containing 16)
- ACP3 (acid phosphatase 3)
- HS2ST1 (heparan sulfate 2-O-sulfotransferase 1)
- OSR2 (odd-skipped related transciption factor 2)
- ANXA5 (annexin A5)
- MMP7 (matrix metallopeptidase 7)
- NOTCH2 (notch receptor 2)
- TFEC (transcription factor EC)
- ME1 (malic enzyme 1)
- CSRP1 (cysteine and glycine rich protein 1)
- ANO10 (anoctamin 10)
- YPEL5 (yippee like 5)
- HLA-E (major histocompatibility complex, class I, E)
- DUSP4 (dual specificity phosphatase 4)
- PDZK1IP1 (PDZK1 interacting protein 1)
- TFPI2 (tissue factor pathway inhibitor 2)
- TFPI (tissue factor pathway inhibitor)
- RRAS2 (RAS related 2)
- KDELR3 (KDEL endoplasmic reticulum protein retention receptor 3)
- F12 (coagulation factor XII)
- QPCT (glutaminyl-peptide cyclotransferase)

Down-regulated or lower (78):
ADD3, ASPM, AUTS2, BIRC5, C6orf62, CA2, CCNA2, CCNB2, CCNF, CDC20, CDCA3, CDCA8, CDK1, CDKN3, CENPF, CSRP2, DLGAP5, DTL, ENPP2, EREG, ESPL1, FABP5, FGFR3, FOXM1, GGH,
GINS2, GPM6B, GTSE1, HMGB1, HMGB2, HMMR, HNRNPH3, ID3, KIF14, KIF20A, KIF4A, LBR, LIG1, METTL3, MKI67, MYBL2, NCAPH, NDC80, NEK2, NUP62, NUSAP1, PCNA, PDGFC, PDLIM1, PIMREG,
PLK1, POU4F1, PTTG1, PXMP2, RSRP1, SCG5, SEPHS1, SIVA1, SLBP, SMC4, SPAG5, SPC25, SRSF2, SRSF3, STMN1, TACC3, TBX2, TK1, TMEM47, TMPO, TMT1A, TOP2A, TPX2, TTK, UBE2C,
USP22, VEGFA, YKT6
